Organism: Homo sapiens
Source: Enrichr library LINCS L1000 Chem Pert
Set type: genes differentially expressed after treatment with a drug or compound
Resource: https://clue.io/

Up-regulated or higher (67):
- AGR2 (anterior gradient 2, protein disulphide isomerase family member)
- AREG (amphiregulin)
- ASS1 (argininosuccinate synthase 1)
- ATP2A3 (ATPase sarcoplasmic/endoplasmic reticulum Ca2+ transporting 3)
- CBS (cystathionine beta-synthase)
- CDH1 (cadherin 1)
- CDKN1A (cyclin dependent kinase inhibitor 1A)
- CDKN2A (cyclin dependent kinase inhibitor 2A)
- CEACAM6 (CEA cell adhesion molecule 6)
- CLIC5 (CLIC family member 5)
- CRISP3 (cysteine rich secretory protein 3)
- CXADR (CXADR cell adhesion molecule)
- CXCR4 (C-X-C motif chemokine receptor 4)
- CYFIP2 (cytoplasmic FMR1 interacting protein 2)
- CYTIP (cytohesin 1 interacting protein)
- DMBT1 (deleted in malignant brain tumors 1)
- ESR1 (estrogen receptor 1)
- GAGE3
- GALC (galactosylceramidase)
- GATA2 (GATA binding protein 2)
- GNA15 (G protein subunit alpha 15)
- GRIA2 (glutamate ionotropic receptor AMPA type subunit 2)
- GSTM3 (glutathione S-transferase mu 3)
- HOPX (HOP homeobox)
- ID2 (inhibitor of DNA binding 2)
- JCHAIN (joining chain of multimeric IgA and IgM)
- KRT13 (keratin 13)
- KRT19 (keratin 19)
- KRT6A (keratin 6A)
- LCN2 (lipocalin 2)
- LGR5 (leucine rich repeat containing G protein-coupled receptor 5)
- LPIN1 (lipin 1)
- LTBP1 (latent transforming growth factor beta binding protein 1)
- LY6D (lymphocyte antigen 6 family member D)
- MAGEA3 (MAGE family member A3)
- MAGEA6 (MAGE family member A6)
- MAMLD1 (mastermind like domain containing 1)
- MAP7 (microtubule associated protein 7)
- MAPK13 (mitogen-activated protein kinase 13)
- MME (membrane metalloendopeptidase)
- MOCOS (molybdenum cofactor sulfurase)
- MSRB2 (methionine sulfoxide reductase B2)
- MYH10 (myosin heavy chain 10)
- MYLK (myosin light chain kinase)
- PHYH (phytanoyl-CoA 2-hydroxylase)
- PIK3R1 (phosphoinositide-3-kinase regulatory subunit 1)
- PPL (periplakin)
- PXMP2 (peroxisomal membrane protein 2)
- RARRES1 (retinoic acid receptor responder 1)
- RGS1 (regulator of G protein signaling 1)
- RGS5 (regulator of G protein signaling 5)
- S100A2 (S100 calcium binding protein A2)
- SCNN1A (sodium channel epithelial 1 subunit alpha)
- SEL1L3 (SEL1L family member 3)
- SESN1 (sestrin 1)
- SFN (stratifin)
- SLC27A2 (solute carrier family 27 member 2)
- SLPI (secretory leukocyte peptidase inhibitor)
- SPINT2 (serine peptidase inhibitor, Kunitz type 2)
- SPP1 (secreted phosphoprotein 1)
- ST3GAL5 (ST3 beta-galactoside alpha-2,3-sialyltransferase 5)
- STAT3 (signal transducer and activator of transcription 3)
- TGFBR3 (transforming growth factor beta receptor 3)
- TMEM47 (transmembrane protein 47)
- TPD52L1 (TPD52 like 1)
- TST (thiosulfate sulfurtransferase)
- WFDC2 (WAP four-disulfide core domain 2)

Down-regulated or lower (61):
ASPM CKS2 HOXC6 HMGB1 FSTL1 CDC20 UBE2C BIRC5 CENPF BUB1 NUSAP1 KPNA2 SOX4 CDKN3 CDCA3 FOXM1 TPX2 TOP2A STMN1 PLS3 H4C3 AURKA RACGAP1 UBE2S SPARC
PLK1 KIF20A CENPA TTK YKT6 CAV1 YTHDF1 CKS1B HJURP TEX10 NCAPG MYBL2 HAT1 KIF14 CNN3 NEK2 HMGB2 HSD17B11 CEP55 KCTD12 CCN1 VBP1 GTSE1 RFC2 CCNA2
NDC80 TSPAN4 CDK1 TUBB3 DLGAP5 AURKB SMC4 TUBA1A TM4SF1 SMYD2 TUBB4B

Gene set: LJP005 A375 24H-CYT387-10
